Gene list: KLF5 KO MOUSE GSE58719 CREEDSID GENE 2318
Species: Mus musculus
Database: Enrichr library TF Perturbations Followed by Expression
Study: GSE58719
Set type: genes differentially expressed after knockdown, knockout, mutation or overexpression of the named gene
Resource: http://www.ncbi.nlm.nih.gov/geo/

Up-regulated or higher (178):
Myo7b, Fah, Htr2b, Tnc, Arg1, Fndc5, Slc22a1, Aldh1a1, Slc6a2, Hnf4a, Acod1, Pak6, Ctnnal1, Coro6, Prss53, Nkx3-1, St3gal4, Tacr3, Fam184a, Nav3, Tm4sf4, Clec4e, Cyp7b1, Lrrc52, Aldh1a2,
H2bc6, Duoxa1, Amotl1, Ccl28, Crabp1, Steap4, GGTA1P, Angptl2, Agtr1a, Rgs5, Clec4d, Klf8, Slitrk6, Olr1, Ggt1, Lhfpl6, Aqp9, Doc2b, Spink6, Ppp1r3c, Lrrc75b, Aass, Azgp1, Pknox2, Ccbe1,
Onecut2, Krtap3-3, Gcnt4, Dgkh, Bmpr1b, Papss2, Mmp12, Mme, Caln1, Piezo2, Ankfn1, Derl3, Prlr, Msr1, Prr9, Trpv6, Col15a1, Tac1, Cpne5, Il5, Mia, Cxcl2, Shisa2, Cntnap2, Cbs, Rgs2,
S1pr3, Rgs4, Clca1, Ccl3, Ednrb, Hdac9, Col10a1, Palmd, Kcnn4, Masp2, Sstr2, Fhl5, Plod2, Rimklb, Fabp5, Eif4ebp1, Sytl5, Eppin, Camk2b, Trem1, Pycr1, Slc1a2, Gc, Cyp2e1, Clca2,
Bhlha15, Ppbp, Erbb4, Nxpe4, Spink5, Rxrg, Raver2, Ddo, Bok, P4ha3, R3hdml, Abhd3, Aldh6a1, Serpine1, Slc26a4, Il1a, Dact1, Phlda2, Pla1a, Nrn1, Ccnd2, Egf, Slc9a2, Defb1, Tbc1d24,
Rasl11b, Atp6v0d2, Pate4, Slc7a8, Cdhr1, Abo, Ttr, Slc16a12, Ank1, Chodl, Cfap69, Gja1, Mmp13, Spon1, Ranbp17, Padi2, Cpn1, Stc2, Lrrc32, Spp1, Asrgl1, Ceacam20, Obp2a, Hey1, Kdelr3,
Sema3a, Adora2b, Steap1, A2m, Cad, Nxpe2, Ero1b, Slc16a10, Tenm4, Cntfr, Spink14, Chrm3, Lpo, Adgra1, Tdrd5, Gpnmb, Wfdc8, Slc25a43, Ccl20, Wfdc3, Scnn1b, Tmem108, Qpct, Cd80, Ttc7b,
Cited1, Ica1l

Down-regulated or lower (285):
Abcg5, Abcg8, Acacb, Acsm3, Actg2, Adam28, Adra2a, Agt, Aldh3b2, Ank2, Ano9, Por, Arhgap40, Arhgef4, Arl14, Asb11, Ascl1, Aspa, Atoh1, Atp2a3, B3galt2, B3galt5, B3gnt3, Best2, Cadps,
Camk1d, Capn13, Capn5, Capn8, Casp1, Ccnjl, Cd14, Cd200r1l, Cdh19, Cdhr5, Cers3, Chad, Chga, Chic1, Chrna3, CKMT1A, CLCA3P, Clcn2, Clip4, Cmbl, Cnksr2, Cnn1, Col25a1, Cpxm2, Cracr2a,
Creb3l4, Crnde, Crybg2, Ctse, Dbh, Dcxr, Dgat2, Dgkb, Dhrs9, Dsg3, Efemp1, Efhd1, Elf3, Elfn1, Engase, Enpp2, Epha4, Erln, Ern2, F3, Fa2h, Fabp7, Fam107a, Fam3b, Fbp2,
Fbxo44, Fer1l4, Ffar4, Fgfr3, Fut8, Fut9, Fzd3, Gabrp, Galnt4, Galnt5, Galnt7, Gata2, Gldc, Gmds, Gnao1, Gng3, Golm1, Gp2, Gpa33, Gpc3, Gpr83, Gprc5a, Gsdmc, Gsn, Gsta3,
Gsta4, Gsto1, Hepacam2, Hgfac, Hhip, Hif3a, Hmgcs2, Hnf4g, Homer2, Hpse, Hsd11b2, Hsd17b14, Hsh2d, Htr3a, Igfbp2, Igsf9b, Inmt, Itpr2, Itprid1, Kcne3, Kcne4, Kcnh2, Kcnh6, Kcnq1, Kif19a,
Klf5, Klk1, Krt23, Krt4, Krt7, L1cam, Lepr, Lgals12, Lgi1, Tbx1, Lrrc26, Ltf, Ly6d, Lynx1, Lypd8, Mal, Mall, Mcoln2, Mecom, Mgat3, Mir31, Mkrn2os, Msln, Mst1r, Muc1,
Muc13, Muc19, Muc2, Muc20, Muc4, Muc5b, Myh11, Myl9, Myocd, Napepld, Ncam2, Necab1, Nefl, Nmur2, Nos1, Npnt, Npr3, Nr1i3, Nt5dc3, Olfm4, Omp, P2rx1, Paqr6, Pcp4, Pcp4l1,
Pde8b, Peg3, Pglyrp1, Plcxd3, Pllp, Pparg, Ppargc1b, Ppp1r1b, Ppp1r9a, Prodh, Prom1, Prph, Prss27, Psapl1, Psca, Ptges, Ptprz1, Qsox1, Rab27a, Rab3c, Rab6b, Rapgefl1, Rasgef1a, Rbfox3, Rdh16,
Reep6, Reg3g, Reg4, Ret, Ripply3, Rit2, Rnf150, Rtn1, S100a14, S100a6, Sack1e, Scg3, Scnn1a, Sema3c, Serpinb11, Sestd1, Sh2d4a, Sh3gl2, Sh3rf2, Slc12a8, Slc24a3, Slc35g2, Slc37a1, Slc39a4, Slc7a14,
Smpd3, Snap25, Snhg11, Sorbs1, Sowaha, Sox2, Sp110, Spats2l, Spire2, Spock2, Spock3, St6galnac1, St6galnac2, Stmn2, Strip2, Styk1, Sult1c2, Sult1e1, Susd4, Sv2c, Sympk, Syn2, Synpo2, Syp, Syt1,
Syt16, Syt8, Tacstd2, Tc2n, Tesc, Tff3, Tmc5, Tmeff2, Tmie, Tmprss2, Tmprss4, Tnfaip8, Tnfrsf19, Tnfsf10, Tnip3, Tnxb, Tox3, Tppp3, Tprn, Trim31, Tspan2, Tspan8, Tst, Ttc22, Ttll6,
Ttll7, Uchl1, Upk1b, Upk2, Vat1l, Vip, Vsig1, Wfdc2, Wnt4, Xkr4
